# CPC005 A375 6H-wortmannin-10.0

Organism: Homo sapiens
Source: Enrichr library LINCS L1000 Chem Pert
Set type: genes differentially expressed after treatment with a drug or compound
Resource: https://clue.io/

Up-regulated or higher (142):
- ABCA5 (ATP binding cassette subfamily A member 5)
- ADCYAP1 (adenylate cyclase activating polypeptide 1)
- ADH7 (alcohol dehydrogenase 7 (class IV), mu or sigma polypeptide)
- ADIPOR2 (adiponectin receptor 2)
- AGK (acylglycerol kinase)
- AGL (amylo-alpha-1,6-glucosidase and 4-alpha-glucanotransferase)
- AGO2 (argonaute RISC catalytic component 2)
- AKAP13 (A-kinase anchoring protein 13)
- AKR1C1 (aldo-keto reductase family 1 member C1)
- ALG12 (ALG12 alpha-1,6-mannosyltransferase)
- ANK1 (ankyrin 1)
- ANK2 (ankyrin 2)
- AOX1 (aldehyde oxidase 1)
- APOBR (apolipoprotein B receptor)
- APPBP2 (amyloid beta precursor protein binding protein 2)
- AQP1 (aquaporin 1 (Colton blood group))
- ARF6 (ARF GTPase 6)
- ARHGAP33 (Rho GTPase activating protein 33)
- ARHGAP4 (Rho GTPase activating protein 4)
- ARHGEF15 (Rho guanine nucleotide exchange factor 15)
- ARID1A (AT-rich interaction domain 1A)
- ARID5B (AT-rich interaction domain 5B)
- ATF2 (activating transcription factor 2)
- ATG10 (autophagy related 10)
- ATP2C1 (ATPase secretory pathway Ca2+ transporting 1)
- ATP5F1D (ATP synthase F1 subunit delta)
- B9D2 (B9 domain containing 2)
- BACE1 (beta-secretase 1)
- BAIAP2 (BAR/IMD domain containing adaptor protein 2)
- BRD2 (bromodomain containing 2)
- BRS3 (bombesin receptor subtype 3)
- CA14 (carbonic anhydrase 14)
- CALU (calumenin)
- CAPN10 (calpain 10)
- CARMIL1 (capping protein regulator and myosin 1 linker 1)
- CASC3 (CASC3 exon junction complex subunit)
- CAV1 (caveolin 1)
- CAV2 (caveolin 2)
- CCDC106 (coiled-coil domain containing 106)
- CCKAR (cholecystokinin A receptor)
- CCL25 (C-C motif chemokine ligand 25)
- CCND1 (cyclin D1)
- CCNH (cyclin H)
- CD47 (CD47 molecule)
- CDADC1 (cytidine and dCMP deaminase domain containing 1)
- CDC45 (cell division cycle 45)
- CDH4 (cadherin 4)
- CDK12 (cyclin dependent kinase 12)
- CEBPD (CCAAT enhancer binding protein delta)
- CFH (complement factor H)
- CFLAR (CASP8 and FADD like apoptosis regulator)
- CGGBP1 (CGG triplet repeat binding protein 1)
- CHRNA3 (cholinergic receptor nicotinic alpha 3 subunit)
- CHRNG (cholinergic receptor nicotinic gamma subunit)
- CHST10 (carbohydrate sulfotransferase 10)
- CKB (creatine kinase B)
- CLDN7 (claudin 7)
- CLEC4M (C-type lectin domain family 4 member M)
- CMAS (cytidine monophosphate N-acetylneuraminic acid synthetase)
- CNMD (chondromodulin)
- COL1A1 (collagen type I alpha 1 chain)
- CRBN (cereblon)
- CSPG4 (chondroitin sulfate proteoglycan 4)
- CSTF2T (cleavage stimulation factor subunit 2 tau variant)
- CTBP1 (C-terminal binding protein 1)
- CTRB2 (chymotrypsinogen B2)
- CYP3A43 (cytochrome P450 family 3 subfamily A member 43)
- CYP4A11 (cytochrome P450 family 4 subfamily A member 11)
- DACH1 (dachshund family transcription factor 1)
- DCUN1D4 (defective in cullin neddylation 1 domain containing 4)
- DERA (deoxyribose-phosphate aldolase)
- DLG5 (discs large MAGUK scaffold protein 5)
- DNM1L (dynamin 1L)
- DOCK9 (dedicator of cytokinesis 9)
- DPM2 (dolichyl-phosphate mannosyltransferase subunit 2, regulatory)
- DTNB (dystrobrevin beta)
- DUS1L (dihydrouridine synthase 1 like)
- DUSP22 (dual specificity phosphatase 22)
- ECPAS (Ecm29 proteasome adaptor and scaffold)
- EIF1AX (eukaryotic translation initiation factor 1A X-linked)
- ELAC2 (elaC ribonuclease Z 2)
- EPHA3 (EPH receptor A3)
- ERAP1 (endoplasmic reticulum aminopeptidase 1)
- ERO1B (endoplasmic reticulum oxidoreductase 1 beta)
- FBLN1 (fibulin 1)
- FERRY3 (FERRY endosomal RAB5 effector complex subunit 3)
- FFAR2 (free fatty acid receptor 2)
- GCAT (glycine C-acetyltransferase)
- GLO1 (glyoxalase I)
- GOLGA2 (golgin A2)
- GOLPH3L (golgi phosphoprotein 3 like)
- GRIK2 (glutamate ionotropic receptor kainate type subunit 2)
- GTF2H2B (general transcription factor IIH subunit 2B (pseudogene))
- GTPBP1 (GTP binding protein 1)
- HBB (hemoglobin subunit beta)
- HESX1 (HESX homeobox 1)
- HK1 (hexokinase 1)
- HNF4A (hepatocyte nuclear factor 4 alpha)
- HSD17B11 (hydroxysteroid 17-beta dehydrogenase 11)
- IKBKB (inhibitor of nuclear factor kappa B kinase subunit beta)
- IL17RC (interleukin 17 receptor C)
- ILK (integrin linked kinase)
- INPP5D (inositol polyphosphate-5-phosphatase D)
- KRT12 (keratin 12)
- MAT2A (methionine adenosyltransferase 2A)
- MPC2 (mitochondrial pyruvate carrier 2)
- MTCL1 (microtubule crosslinking factor 1)
- MYO10 (myosin X)
- NNT (nicotinamide nucleotide transhydrogenase)
- NOX4 (NADPH oxidase 4)
- NR0B1 (nuclear receptor subfamily 0 group B member 1)
- NR0B2 (nuclear receptor subfamily 0 group B member 2)
- NR1I2 (nuclear receptor subfamily 1 group I member 2)
- NR3C1 (nuclear receptor subfamily 3 group C member 1)
- NTRK2 (neurotrophic receptor tyrosine kinase 2)
- NXT1 (nuclear transport factor 2 like export factor 1)
- PPARG (peroxisome proliferator activated receptor gamma)
- PPFIBP1 (PPFIB scaffold protein 1)
- PPFIBP2 (PPFIB scaffold protein 2)
- PPP1R17 (protein phosphatase 1 regulatory subunit 17)
- PRR5 (proline rich 5)
- PSMB5 (proteasome 20S subunit beta 5)
- PTBP2 (polypyrimidine tract binding protein 2)
- PTK2B (protein tyrosine kinase 2 beta)
- PTPN22 (protein tyrosine phosphatase non-receptor type 22)
- PWP1 (PWP1 homolog, endonuclein)
- RAP1GAP (RAP1 GTPase activating protein)
- REG1CP (regenerating family member 1 gamma, pseudogene)
- RUSF1 (RUS family member 1)
- RUVBL1 (RuvB like AAA ATPase 1)
- SMC1A (structural maintenance of chromosomes 1A)
- SNHG20 (small nucleolar RNA host gene 20)
- SYK (spleen associated tyrosine kinase)
- TAOK2 (TAO kinase 2)
- TIPIN (TIMELESS interacting protein)
- TMCO1 (transmembrane and coiled-coil domains 1)
- UTP25 (UTP25 small subunit processome component)
- VAV3 (vav guanine nucleotide exchange factor 3)
- VIPAS39 (VPS33B interacting protein, apical-basolateral polarity regulator, spe-39 homolog)
- ZNF287 (zinc finger protein 287)
- ZNHIT2 (zinc finger HIT-type containing 2)
- ZNRF4 (zinc and ring finger 4)

Down-regulated or lower (109):
- ABCD1 (ATP binding cassette subfamily D member 1)
- ABL1 (ABL proto-oncogene 1, non-receptor tyrosine kinase)
- ACAA1 (acetyl-CoA acyltransferase 1)
- ADAM17 (ADAM metallopeptidase domain 17)
- ADCK2 (aarF domain containing kinase 2)
- ADRA1A (adrenoceptor alpha 1A)
- AFF1 (ALF transcription elongation factor 1)
- ALDH9A1 (aldehyde dehydrogenase 9 family member A1)
- ALDOA (aldolase, fructose-bisphosphate A)
- ALOX5 (arachidonate 5-lipoxygenase)
- ALOX5AP (arachidonate 5-lipoxygenase activating protein)
- ALPG (alkaline phosphatase, germ cell)
- ANO10 (anoctamin 10)
- ANXA7 (annexin A7)
- APBB2 (amyloid beta precursor protein binding family B member 2)
- ARHGEF2 (Rho/Rac guanine nucleotide exchange factor 2)
- ARRB2 (arrestin beta 2)
- ASF1A (anti-silencing function 1A histone chaperone)
- ASS1 (argininosuccinate synthase 1)
- ATP6V0C (ATPase H+ transporting V0 subunit c)
- ATP6V0E1 (ATPase H+ transporting V0 subunit e1)
- ATP6V1D (ATPase H+ transporting V1 subunit D)
- AVEN (apoptosis and caspase activation inhibitor)
- BAHD1 (bromo adjacent homology domain containing 1)
- BCL6 (BCL6 transcription repressor)
- BCLAF1 (BCL2 associated transcription factor 1)
- BEX4 (brain expressed X-linked 4)
- BGN (biglycan)
- BTD (biotinidase)
- C14orf93 (chromosome 14 open reading frame 93)
- CACNA2D1 (calcium voltage-gated channel auxiliary subunit alpha2delta 1)
- CANT1 (calcium activated nucleotidase 1)
- CAPN10 (calpain 10)
- CAPN3 (calpain 3)
- CAPNS1 (calpain small subunit 1)
- CASKIN2 (CASK interacting protein 2)
- CASQ2 (calsequestrin 2)
- CCL18 (C-C motif chemokine ligand 18)
- CDC6 (cell division cycle 6)
- CHD8 (chromodomain helicase DNA binding protein 8)
- CHST3 (carbohydrate sulfotransferase 3)
- CILP (cartilage intermediate layer protein)
- CLDN11 (claudin 11)
- CRB1 (crumbs cell polarity complex component 1)
- CYP11A1 (cytochrome P450 family 11 subfamily A member 1)
- DKFZP434A062 (uncharacterized LOC26102)
- DMC1 (DNA meiotic recombinase 1)
- DNAJB6 (DnaJ heat shock protein family (Hsp40) member B6)
- DPP6 (dipeptidyl peptidase like 6)
- EED (embryonic ectoderm development)
- ELAVL4 (ELAV like RNA binding protein 4)
- EVA1B (eva-1 homolog B)
- EXOC2 (exocyst complex component 2)
- FASTKD1 (FASTK mitochondrial RNA regulator 1)
- FLAD1 (flavin adenine dinucleotide synthetase 1)
- FLJ11292
- FLJ42627 (uncharacterized LOC645644)
- FLT3LG (fms related receptor tyrosine kinase 3 ligand)
- FLVCR2 (FLVCR choline and putative heme transporter 2)
- FRS3 (fibroblast growth factor receptor substrate 3)
- FTCD (formimidoyltransferase cyclodeaminase)
- GABRQ (gamma-aminobutyric acid type A receptor subunit theta)
- GJB5 (gap junction protein beta 5)
- GNAS (GNAS complex locus)
- GNG12 (G protein subunit gamma 12)
- GOLGA1 (golgin A1)
- GUCY1A2 (guanylate cyclase 1 soluble subunit alpha 2)
- HPGDS (hematopoietic prostaglandin D synthase)
- HSPH1 (heat shock protein family H (Hsp110) member 1)
- HTR2C (5-hydroxytryptamine receptor 2C)
- HTR3A (5-hydroxytryptamine receptor 3A)
- ICAM1 (intercellular adhesion molecule 1)
- IDUA (alpha-L-iduronidase)
- IGFBP1 (insulin like growth factor binding protein 1)
- IGHM (immunoglobulin heavy constant mu)
- IGSF3 (immunoglobulin superfamily member 3)
- ITGA2 (integrin subunit alpha 2)
- ITPR1 (inositol 1,4,5-trisphosphate receptor type 1)
- JMJD7 (jumonji domain containing 7)
- KCNB2 (potassium voltage-gated channel subfamily B member 2)
- KCNS3 (potassium voltage-gated channel modifier subfamily S member 3)
- LAMP5 (lysosome associated membrane protein 5)
- LINC01565 (long independently transcribed non-coding RNA 1565)
- LMF2 (lipase maturation factor 2)
- LMX1B (LIM homeobox transcription factor 1 beta)
- MELK (maternal embryonic leucine zipper kinase)
- MIF (macrophage migration inhibitory factor)
- MYO1F (myosin IF)
- NEU2 (neuraminidase 2)
- NIBAN1 (niban apoptosis regulator 1)
- NRAS (NRAS proto-oncogene, GTPase)
- NUDT18 (nudix hydrolase 18)
- PARM1 (prostate androgen-regulated mucin-like protein 1)
- PDLIM1 (PDZ and LIM domain 1)
- PKLR (pyruvate kinase L/R)
- PLEKHJ1 (pleckstrin homology domain containing J1)
- PSG3 (pregnancy specific beta-1-glycoprotein 3)
- RETREG2 (reticulophagy regulator family member 2)
- SLC25A13 (solute carrier family 25 member 13)
- SMYD3 (SET and MYND domain containing 3)
- SRCAP (Snf2 related CREBBP activator protein)
- TBC1D1 (TBC1 domain family member 1)
- TCP11L1 (t-complex 11 like 1)
- TDRD3 (tudor domain containing 3)
- TGFB3 (transforming growth factor beta 3)
- TMEM258 (transmembrane protein 258)
- ZNF586 (zinc finger protein 586)
- ZNF821 (zinc finger protein 821)
- ZNF83 (zinc finger protein 83)
